# CPC006 SNGM 6H-wortmannin-10.0

Organism: Homo sapiens
Source: Enrichr library LINCS L1000 Chem Pert
Set type: genes differentially expressed after treatment with a drug or compound
Resource: https://clue.io/

Up-regulated or higher (58):
NPTN, FAM107A, GPER1, BABAM2, LRFN4, PPIA, ATXN10, NPHP4, EDEM1, PTBP2, EXT1, ARID5B, EPOR, CBLL1, PHC1, FOXM1, CDC45, PTK2B, KAT8, EPHA3, ALDH6A1, PPFIBP2, LAMA1, LLPH, CAPN10,
UTP25, SORBS3, GAR1, CHERP, SMC1A, ATN1, HIP1R, PATJ, IFI44L, CYP1A2, ART1, GABBR2, IGFALS, NRXN2, CA14, CACNA1G, APOA1, EID1, SYK, GRIN1, OPLAH, PROS1, PRPF4, INE1, GLRX,
GPR161, DEFB1, APEH, GTPBP1, SNX6, MEAK7, CADM4, GTF2E2

Down-regulated or lower (118):
ABHD2, ACRV1, ACSBG1, ADAM3A, ADRA1A, ADRB1, ADRB2, AFF1, AGFG2, AKR1B1, ARF1, ARHGAP25, ARNT, ATP2B3, ATP6V0A2, B3GAT3, BID, BMP2K, BMP3, BNIP3L, BPI, BSPRY, C2, C5, CA4,
CACNB1, CAPN10, CBLB, CCL5, CCN2, CCR9, CDC40, CDK5R1, CDK7, CHD8, CHI3L1, CHKA, CLPTM1, CLSTN1, COBLL1, COL6A1, COL8A1, CPOX, CSGALNACT2, CYP1A1, DDX6, DENND6B, DEPDC5, DHRS2, DNAJC4,
DNAJC9, DNPH1, DPY19L2P2, DRC4, EDA, EED, EHMT1, EML3, EXT2, FAM13A, FAM149B1, FUBP1, GABRE, GABRR2, GAD1, GART, GATA3, GOLGA1, GOSR1, GP2, GTSE1, HDAC6, HEPH, HGFAC, HLA-DMA,
HTR3A, IPO13, JADE2, KERA, KNOP1, LINC00652, LINC01565, MAU2, NAXD, NCK2, NPBWR2, NRF1, OR10J1, PCLAF, PIGB, PLA2G4A, PLXNA1, PMM2, PMP22, PPP1R14B, PRB1, PRKACA, PSMC6, RAB3GAP1, RBM15B,
RFPL2, RFX1, RUVBL1, SH3BP5, SIKE1, SINHCAF, SLC22A1, SLC30A10, SLC3A2, SMNDC1, SSTR3, TNIP1, TOP2A, TPD52L2, TRIB1, TSPAN4, ZSCAN12, ZYX
